Organism: Homo sapiens
Source: Enrichr library LINCS L1000 Chem Pert
Set type: genes differentially expressed after treatment with a drug or compound
Resource: https://clue.io/

Up-regulated or higher (58):
CBLB, TRIM2, ID1, ENPP1, CLU, LTF, PRAME, GULP1, CCNG2, S100A8, VAV3, FGF13, RNF103, MPO, HBE1, NR2F2, SESN1, E2F2, TXNIP, TMX4, PTGDS, GPX3, ID2, HSD17B11, GBP2,
HLA-DPA1, TMT1A, KDM5D, CHIC2, EIF1AY, NMU, DSP, CITED2, SELENOP, DNAJB4, KRT18, AKR1C3, DEPP1, RPS4Y1, SEMA3C, HBP1, PBX1, H2BC8, RARRES1, TUSC3, PIK3R1, TSC22D3, VCAN, GMPR, MME,
TPD52L1, CLCN3, CST3, KLF2, ID3, MGP, DDX3Y, SYNE2

Down-regulated or lower (45):
ADORA2B, ALDH1A3, ANO1, AQP3, BAZ1A, BHLHE40, CCL20, CCND1, CXCL5, DACH1, DLC1, DUSP6, EGR1, EGR2, EGR3, ETS2, EXOSC4, FOSL1, HBB, HBEGF, HMGA2, HOPX, HPGD, HSPA2, IL1A,
IL1B, KCTD12, LAMP5, ME1, MGLL, MX1, MYO1B, NETO2, NKX2-1, PHLDA1, PLK2, RRS1, S100A2, SERPINB2, SERPINE1, SPRY2, TBX2, TGFBI, TNC, XIST

Gene set: LJP006 MCF10A 3H-GDC-0941-0.12
